Bexarotene_A-427
Homo sapiens, Harmonizome dataset Tahoe Therapeutics Tahoe 100M Perturbation Atlas

Bexarotene perturbation in A-427 cell line (Tahoe Therapeutics)

Set type: drug perturbation
Association: gene-drug perturbation associations by differential expression of gene following drug perturbation
Measurement: gene expression by RNA-seq

Increased expression (100):
SCD, HMGA2, TAS2R14, INTS6, ROBO2, ASPH, NLGN1, YAP1, RRM2, EHBP1, MTHFD2, ERO1A, PITPNC1, TBC1D5, MTAP, ADIPOR2, IMMP2L, ACSL3, MSRB3, HSPA8, ANKS1B, RABGAP1L, GOLGB1, NR5A2, STARD4,
LPCAT3, PRELID2, CCSER1, PCDH7, VMP1, AGAP1, LRRTM4, CUBN, KDM4C, ZBTB20, NUFIP2, JMJD1C, PCDH9, AKAP12, ERRFI1, RCOR1, EXOC4, PRKCE, PCLO, PCNX4, EPHA6, ZNF638, ERC1, LRRC23, CUX1,
AGO3, RAB10, FAF1, ASH1L, BCHE, DOCK1, PTK2, YBX3, GCG, SEMA3A, AEBP2, NEBL, PRH1, SPATS2, SERTAD2, ABI2, ANKRD17, CANX, CKAP5, TANC2, UMAD1, SMC1A, VTI1A, ZNF644, TTC28,
LARP4B, SDK1, TTC17, MBD5, DIAPH3, BABAM2, DTNB, STIP1, TAF15, TIMP2, NUP98, COMMD1, NSD3, GPATCH2L, FADS2, EPC2, EGR1, WASF1, GNB1, SYNE2, STAU2, ARHGAP32, PIK3R3, RUNX1, YWHAQ

Decreased expression (100):
- VIM (vimentin)
- AREG (amphiregulin)
- TMSB10 (thymosin beta 10)
- BIRC3 (baculoviral IAP repeat containing 3)
- CELF2 (CUGBP Elav-like family member 2)
- ANKRD12 (ankyrin repeat domain 12)
- ALDH1A1 (aldehyde dehydrogenase 1 family member A1)
- PABPC1 (poly(A) binding protein cytoplasmic 1)
- SLC2A3 (solute carrier family 2 member 3)
- PTMA (prothymosin alpha)
- PCBP2 (poly(rC) binding protein 2)
- SLC38A2 (solute carrier family 38 member 2)
- UBC (ubiquitin C)
- PHLDA1 (pleckstrin homology like domain family A member 1)
- CCNL1 (cyclin L1)
- SNCA (synuclein alpha)
- RPL23 (ribosomal protein L23)
- EDN1 (endothelin 1)
- NAP1L1 (nucleosome assembly protein 1 like 1)
- MDM2 (MDM2 proto-oncogene)
- RBM39 (RNA binding motif protein 39)
- XPO1 (exportin 1)
- ANKRD28 (ankyrin repeat domain 28)
- DST (dystonin)
- DKK1 (dickkopf Wnt signaling pathway inhibitor 1)
- RPS27A (ribosomal protein S27a)
- ATP5F1B (ATP synthase F1 subunit beta)
- CCN2 (cellular communication network factor 2)
- TXNRD1 (thioredoxin reductase 1)
- KRR1 (KRR1 small subunit processome component)
- NF1 (neurofibromin 1)
- DCBLD2 (discoidin, CUB and LCCL domain containing 2)
- HSP90AA1 (heat shock protein 90 alpha family class A member 1)
- BIRC6 (baculoviral IAP repeat containing 6)
- PFN1 (profilin 1)
- ECT2 (epithelial cell transforming 2)
- LDHB (lactate dehydrogenase B)
- CNOT2 (CCR4-NOT transcription complex subunit 2)
- TAF1D (TATA-box binding protein associated factor, RNA polymerase I subunit D)
- RASAL2 (RAS protein activator like 2)
- NUCKS1 (nuclear casein kinase and cyclin dependent kinase substrate 1)
- GARS1 (glycyl-tRNA synthetase 1)
- PDK4 (pyruvate dehydrogenase kinase 4)
- HMGA1 (high mobility group AT-hook 1)
- PPP4R1 (protein phosphatase 4 regulatory subunit 1)
- ZNF292 (zinc finger protein 292)
- U2SURP (U2 snRNP associated SURP domain containing)
- SYT1 (synaptotagmin 1)
- UAP1 (UDP-N-acetylglucosamine pyrophosphorylase 1)
- NCOR1 (nuclear receptor corepressor 1)
- CLDN1 (claudin 1)
- EGLN1 (egl-9 family hypoxia inducible factor 1)
- SEC62 (SEC62 preprotein translocation factor)
- MGAT4C (MGAT4 family member C)
- WDR43 (WD repeat domain 43)
- RBM25 (RNA binding motif protein 25)
- KIF5B (kinesin family member 5B)
- KDM3A (lysine demethylase 3A)
- MED13L (mediator complex subunit 13L)
- ROCK1 (Rho associated coiled-coil containing protein kinase 1)
- TMEM123 (transmembrane protein 123)
- ERBB4 (erb-b2 receptor tyrosine kinase 4)
- SMARCC1 (SWI/SNF related BAF chromatin remodeling complex subunit C1)
- DHX9 (DExH-box helicase 9)
- KPNB1 (karyopherin subunit beta 1)
- BRWD1 (bromodomain and WD repeat domain containing 1)
- POTEF (POTE ankyrin domain family member F)
- RPS24 (ribosomal protein S24)
- GJA1 (gap junction protein alpha 1)
- LUC7L3 (LUC7 like 3 pre-mRNA splicing factor)
- TEAD1 (TEA domain transcription factor 1)
- RPL34 (ribosomal protein L34)
- RPL35A (ribosomal protein L35a)
- HSPB1 (heat shock protein family B (small) member 1)
- GNB4 (G protein subunit beta 4)
- HSP90B1 (heat shock protein 90 beta family member 1)
- MYL12B (myosin light chain 12B)
- RPS16 (ribosomal protein S16)
- NDUFV2 (NADH:ubiquinone oxidoreductase core subunit V2)
- AKAP9 (A-kinase anchoring protein 9)
- RPS3 (ribosomal protein S3)
- MDN1 (midasin AAA ATPase 1)
- HSP90AB1 (heat shock protein 90 alpha family class B member 1)
- ZFAND3 (zinc finger AN1-type containing 3)
- SEPTIN7 (septin 7)
- LMO7 (LIM domain 7)
- TFG (trafficking from ER to golgi regulator)
- CCNI (cyclin I)
- HNRNPH1 (heterogeneous nuclear ribonucleoprotein H1)
- RAB1A (RAB1A, member RAS oncogene family)
- MMP12 (matrix metallopeptidase 12)
- WDR45B (WD repeat domain 45B)
- CPOX (coproporphyrinogen oxidase)
- CARD16 (caspase recruitment domain family member 16)
- PLK2 (polo like kinase 2)
- RPL5 (ribosomal protein L5)
- PRRC2C (proline rich coiled-coil 2C)
- RPLP2 (ribosomal protein lateral stalk subunit P2)
- EEF2 (eukaryotic translation elongation factor 2)
- SREK1 (splicing regulatory glutamic acid and lysine rich protein 1)
